Organism: Mus musculus
Source: Enrichr library Gene Perturbations from GEO
Set type: genes differentially expressed after knockdown, knockout, mutation or overexpression of the named gene
Resource: http://www.ncbi.nlm.nih.gov/geo/

Up-regulated or higher (418):
1700001L05Rik, 1700072H12Rik, Abcc4, Acsl1, Acss1, Adam23, Adap2, Adgre5, Adgrg6, Aff2, Akap19, Alg13, Alpl, Ankrd45, Ano9, Antxr1, Anxa1, Ar, Arhgef3, Arid5b, Atp10a, AU015836, AU018091, BC049692, Bcat1,
Bgn, Bin2, Bmi1, Bnc2, Boll, C1s1, C77370, Ca8, Cacna2d1, Calcoco2, Castor1, Cbr3, Cbx7, Ccdc3, Ccnb1ip1, Ccne1, Cd34, Cd38, Cdc42ep3, Cdc50b, Cdh1, Cdkn2a, Cdo1, Cds1, Cdyl2,
Ceacam1, Chchd10, Chd9, Cldn4, Cldn5, Clgn, Clu, Cnpy1, Cobl, Cpa2, Cpeb1, Cped1, Cphx1, Cpsf4l, Cpt1a, Cripto, Crygd, Ct55, Cth, Cubn, Cyria, Dazl, Ddc, Ddr2, Ddx4,
Dennd2c, Deptor, Derl3, Dkk1, Dmrt1, Dnajc6, Dnmt3l, Dock3, Dppa2, Dppa3, Dppa4, Dppa5a, Dusp6, Dusp9, Duxbl1, Ebf1, Eddm13, Efhd1, Eif1ad6, Eif1ad7, Elf3, Emcn, Emp1, Enpp3, Enpp4,
Epb41l4a, Epcam, Epha2, Ephx2, Eps8, Esrp1, Esrrb, Etnk1, Etv1, Etv5, F3, Fabp3, Fam169b, Fam81a, Fblim1, Fbxo15, Fgf4, Fmr1nb, Foxc2, Foxd1, Foxd3, Frrs1, Fut9, Gask1b, Gca,
Gcnt2, Gdf3, Gjb3, Glp1r, Gm10351, Gm17449, Gm5424, Gpa33, Gpnmb, Gprc5a, Grhl3, Gstm3, Gtsf1l, H2-M5, H2ac1, H2bc1, H60b, Hapln1, Hoxa1, Hoxa10, Hoxa11, Hoxa5, Hoxa9, Hoxc10, Hoxc13,
Hoxc9, Hoxd10, Hoxd11, Hoxd13, Hpdl, Hsd17b11, Hsd17b14, Hsf2bp, Hspb1, Hspbap1, Igfbp7, Il1rl2, Ildr1, Ina, Inpp5d, Irak3, Itga1, Itpk1, Jade1, Jam2, Kat6b, Kcnk5, Klf2, Klf5, Kyat3,
L1td1, Ldhb, Lefty1, Lefty2, Lgals3, Lima1, Liph, Lipo1, Llgl2, Lncenc1, Lncpint, Lrrc15, Lrrc2, Lrrc34, Ly6a, M1ap, Mael, Mageb16-ps1, Mal2, Manba, Map7d2, Ebf3, Mbnl3, Mboat1, Mc5r,
Mcf2, Mctp2, Mei4, Meioc, Meox2, Mfsd2a, Mgat4a, Mkrn1, Mkrn1-ps1, Mme, Mmp3, Morc1, Mpzl2, Mreg, Mup6, Mybl2, Myof, Naaa, Nanog, Ndufb11b, Nefh, Nfib, Niban1, Nid1, Nid2,
Nlrp9b, Nodal, Npl, Nptx2, Nqo1, Nr0b1, Nr5a2, Nrk, Nrn1, Nts, Nupr1, Nxt2, Olig3, Ooep, Or14a260, P4ha3, Parp12, Pcolce, Pcolce2, Pcsk6, Pde8a, Pdgfc, Pdk4, Pdzd4, Pgap6,
Phc1, Phf11d, Piezo2, Pipox, Pla2g10, Pla2g1b, Platr8, Plau, Plbd1, Plk3, Pmaip1, Pml, Pnldc1, Porcn, Pou5f1, Pramel1, Pramel13, Prdm1, Prdm14, Prex2, Prkar2a, Prr23a3, Prrx1, Psma8, Ptgr1,
Ptgs2, Ptpn3, Rarg, Rasgrp1, Rbm47, Rbpj, Rex2, Rhd, Rhox9, Riox2, Rnf125, Rnf17, Rpl10l, Rpl39l, Rpp25, Rps4l, Rxfp1, Satb2, Tdh, Spic, Serpinb9b, Serpinb9d, Serpinb9e, Serpinb9g, Serpine1,
Serpinf1, Sfmbt2, Sfn, Sfrp4, Sgk1, Sgk3, Sgo2b, Spp1, Sh3gl2, Sik1, Six1, Six4, Slc15a1, Slc23a2, Slc25a31, Slc27a2, Slc29a1, Slc30a2, Slc35f2, Slc39a14, Slc44a1, Slc4a5, Slc7a1, Slc7a3, Slc7a7, Slco4a1,
Slco4c1, Smc1b, Socs2, Sohlh2, Sorl1, Sox2, Spata22, Spry4, Srgn, St8sia1, St8sia6, Stat4, Sting1, Stk31, Stra8, Syce1, Sycp3, Syt9, Sytl2, Taf4b, Taf7l, Tamalin, Tbx15, Tc2n, Tcf15,
Tcim, Tcl1, Tdrd12, Tet1, Tex11, Tex14, Tex15, Tex19.1, Tfap2c, Tfcp2l1, Tgfbi, Them6, Timp1, Timp3, Tjp2, Tle5, Tll1, Tm4sf1, Tm4sf5, Tmem254, Tmem54, Tnc, Tnfaip6, Tnfrsf23, Tor3a,
Trap1a, Trh, Trim6, Triml1, Triml2, Trpa1, Tst, Ttc39b, Ttpa, Uba1y, Ugt8a, Usp28, Utf1, Vcam1, Vegfd, Wt1, Zbtb8a, Zdhhc23, Zfp268, Zfp296, Zfp345, Zfp42, Zfp459, Zfp534, Zfp600,
Zfp640, Zfp819, Zfp936, Zfp979, Zfp980, Zfp982, Zfp985, Zfp986, Zfp987, Zfp992, Zfp997, Zfp998, Zic3, Zp3, Zscan4b, Zswim1, Zyg11a

Down-regulated or lower (182):
Acta2, Actc1, Adamts2, Adgrg1, AF357355, Ahsp, Alas2, Aldoc, Apcdd1, Aplnr, Apoc2, Apom, Asb12, Bnc1, Axin2, AY036118, Bmp5, C3ar1, Ca4, Ccl3, Ccl6, Ccl9, Ccng2, Cd180, Cd52,
Cdh6, Cep95, Cfc1, Clic6, Col1a1, Crb2, Csf2rb, Csf2rb2, Dach1, Ddit4, Defa-rs2, E330013P04Rik, E330027M22Rik, Ednrb, Eed, Efna1, Egln1, Emx2, Epb42, Epha7, Erlec1, Evi2a, F13a1, F2rl2, Fabp7,
Fbxl20, Fcer1g, Fermt3, Fezf2, Fgb, Foxf1, Frem2, Gata1, Gm10509, Gm2011, Gnas, Gpc6, Gps2, Gpx3, Grap2, Gucy1a1, Gucy1b1, Gypa, Hand1, Hba-a1, Hba-x, Hbb-b1, Hbb-bh1, Hbb-bt, Hbb-y,
Ppox, Hey2, Hsd3b6, Ift25, Igsf11, Ikzf2, Il18, Ints6l, Irgm2, Itga2b, Itgb3, Kcnj5, Kel, Krt19, Lcp2, Ldb2, Lgi1, Lhx5, LOC102634490, Meg3, Mesp1, Mfap2, Mfsd2b, Mir134, Mir15a,
Mir223, Mir300, Mir329, Mir377, Mir380, Mir382, Mir410, Mir679, Mpp2, Msx2, Nepn, Nfe2, Nnat, Nr1h5, Nrp1, Nxf3, P2rx1, Pcbd1, Pcdh11x, Pf4, Pisd-ps3, Pkhd1l1, Pknox2, Plek, Rbp4,
Prdm6, Prkar2b, Prkca, Prkcq, Prtg, Reln, Rfx6, Rgs10, Rgs18, Rhag, Rian, Rny1, Rspo3, Scn7a, Sla, Serpinb10, Sfi1, Sgce, Slc25a37, Slc30a10, Sat2, Slc39a8, Slc44a5, Slc4a1, Slit2,
Slit3, Smim48, Snca, Snora44, Snora69, Snord118, Sorbs2, Spink1, Spns2, Spta1, Srr, T, Tac2, Tbx20, Tdo2, Tex26, Tmem108, Tnnc1, Tox3, Trim10, Tspan32, Tstd2, Ttr, Tubb1, Tyrobp,
Vaultrc5, Vwa5a, Wnt1, Wnt8b, Zbtb16, Zeb2, Zfpm1

Gene set: Eed KO mouse GSE49305 sample 1479
Study: GSE49305
